Perturb_14087_Mut_LST8_SRP330127
Homo sapiens, Harmonizome dataset PerturbAtlas Signatures of Differentially Expressed Genes for Gene Perturbations

Mut perturbation targeting LST8 in Non-small cell lung cancer(H1299) cell line (Study accession: SRP330127) (PerturbAtlas)

Set type: gene perturbation
Association: gene-gene perturbation associations by differential expression of gene A following perturbation of gene B
Measurement: gene expression by RNA-seq

Increased expression (100):
SMC1A, PGAM1, EIF5A, TUBB6, MACF1, TCP1, TUBB4B, MCM7, MCM4, IRAK1, TM4SF1, KHSRP, CCT5, CCT2, HMGN2, TPM3, CCT6A, EIF4G2, MKI67, EIF5, CSE1L, RBMX, HSPH1, CCT8, KPNB1,
ACTG1, ANLN, ERRFI1, CAPRIN1, HNRNPA2B1, MYOF, TUBB2A, SFPQ, NCAPD2, HSP90AA1, VDAC1, MORF4L2, HSP90AB1, MAPKAP1, NPM1, AKAP12, MAPRE1, PTMA, LDHA, CFL1, SRSF3, NUCLEOLIN, FOSL1, CD44, JADE2,
TCOF1, HNRNPA1, PDP1, PPIA, RAN, AP2B1, EMP1, WDR1, CKAP5, HNRNPU, HNRNPD, HNRNPA3, HNRNPAB, YBX1, ITGA6, ENO1, G3BP1, CCNA2, NUCKS1, XRCC5, ACTN4, SYNCRIP, NSD2, SLC38A2, DNMT1,
FLNA, HMGB1, EIF3B, ANXA1, HNRNPH1, HMGA2, XPO1, TOP2A, COTL1, LGALS1, TPX2, PTBP1, NONO, PKM, TOMM40, LDLR, LMNA, LMNB2, KPNA2, ITPRID2, IPO5, RAD21, SMG9, ACTB, SMS

Decreased expression (100):
- NATD1 (N-acetyltransferase domain containing 1)
- B3GNT3 (UDP-GlcNAc:betaGal beta-1,3-N-acetylglucosaminyltransferase 3)
- SPEG (striated muscle enriched protein kinase)
- ENGASE (endo-beta-N-acetylglucosaminidase)
- FCGRT (Fc gamma receptor and transporter)
- FBXO2 (F-box protein 2)
- PAPPA2 (pappalysin 2)
- ADTRP (androgen dependent TFPI regulating protein)
- P4HA2 (prolyl 4-hydroxylase subunit alpha 2)
- VEPH1 (ventricular zone expressed PH domain containing 1)
- TTC39A (tetratricopeptide repeat domain 39A)
- TUBG2 (tubulin gamma 2)
- SPX (spexin hormone)
- ASS1 (argininosuccinate synthase 1)
- LTB4R (leukotriene B4 receptor)
- TMEM8B (transmembrane protein 8B)
- SLC25A27 (solute carrier family 25 member 27)
- GPRASP1 (G protein-coupled receptor associated sorting protein 1)
- SLIT1 (slit guidance ligand 1)
- STK32A (serine/threonine kinase 32A)
- OLFML2A (olfactomedin like 2A)
- SDC3 (syndecan 3)
- MYL4 (myosin light chain 4)
- SYNGR1 (synaptogyrin 1)
- DMGDH (dimethylglycine dehydrogenase)
- ANKRD24 (ankyrin repeat domain 24)
- DMKN (dermokine)
- ASIC1 (acid sensing ion channel subunit 1)
- CCND2 (cyclin D2)
- NGEF (neuronal guanine nucleotide exchange factor)
- VWA5A (von Willebrand factor A domain containing 5A)
- SERPINA1 (serpin family A member 1)
- GIPR (gastric inhibitory polypeptide receptor)
- AKNA (AT-hook transcription factor)
- HTRA1 (HtrA serine peptidase 1)
- GBP2 (guanylate binding protein 2)
- CLSTN3 (calsyntenin 3)
- CCDC92 (coiled-coil domain containing 92)
- MIB2 (MIB E3 ubiquitin protein ligase 2)
- RNF212 (ring finger protein 212)
- ABCC3 (ATP binding cassette subfamily C member 3)
- GPR160 (G protein-coupled receptor 160)
- CAPN12 (calpain 12)
- PEX6 (peroxisomal biogenesis factor 6)
- GGT7 (gamma-glutamyltransferase 7)
- TLE2 (TLE family member 2, transcriptional corepressor)
- GAS6 (growth arrest specific 6)
- CLGN (calmegin)
- PTP4A3 (protein tyrosine phosphatase 4A3)
- SELENOM (selenoprotein M)
- TRAPPC6A (trafficking protein particle complex subunit 6A)
- ALS2CL (ALS2 C-terminal like)
- ADSS1 (adenylosuccinate synthase 1)
- RNASET2 (ribonuclease T2)
- CYS1 (cystin 1)
- ALDH3B1 (aldehyde dehydrogenase 3 family member B1)
- SCRN2 (secernin 2)
- CYP1A1 (cytochrome P450 family 1 subfamily A member 1)
- HSPA1B (heat shock protein family A (Hsp70) member 1B)
- CLTCL1 (clathrin heavy chain like 1)
- DYNC2LI1 (dynein cytoplasmic 2 light intermediate chain 1)
- RELN (reelin)
- MAPT (microtubule associated protein tau)
- ALDH5A1 (aldehyde dehydrogenase 5 family member A1)
- MACROD1 (mono-ADP ribosylhydrolase 1)
- SYT1 (synaptotagmin 1)
- TRNP1 (TMF1 regulated nuclear protein 1)
- LHPP (phospholysine phosphohistidine inorganic pyrophosphate phosphatase)
- ABLIM3 (actin binding LIM protein family member 3)
- EEIG1 (estrogen-induced osteoclastogenesis regulator 1)
- PRUNE2 (prune homolog 2 with BCH domain)
- MYO15B (myosin XVB)
- TSPYL2 (TSPY like 2)
- ITGB3 (integrin subunit beta 3)
- TSLP (thymic stromal lymphopoietin)
- PCYOX1L (prenylcysteine oxidase 1 like)
- C1RL (complement C1r subcomponent like)
- MST1 (macrophage stimulating 1)
- MMP2 (matrix metallopeptidase 2)
- MOXD1 (monooxygenase DBH like 1)
- MAN2B1 (mannosidase alpha class 2B member 1)
- TLCD2 (TLC domain containing 2)
- LAMP3 (lysosome associated membrane protein 3)
- BCAS4 (breast carcinoma amplified sequence 4)
- PORCN (porcupine O-acyltransferase)
- REEP2 (receptor accessory protein 2)
- GSAP (gamma-secretase activating protein)
- RABL3 (RAB, member of RAS oncogene family like 3)
- CSAD (cysteine sulfinic acid decarboxylase)
- TM7SF2 (transmembrane 7 superfamily member 2)
- ZFAND2A (zinc finger AN1-type containing 2A)
- UBE2L6 (ubiquitin conjugating enzyme E2 L6)
- MR1 (major histocompatibility complex, class I-related)
- PCED1A (PC-esterase domain containing 1A)
- DPEP3 (dipeptidase 3)
- EDIL3 (EGF like and discoidin domains 3)
- LGALS3BP (galectin 3 binding protein)
- ACBD4 (acyl-CoA binding domain containing 4)
- PBXIP1 (PBX homeobox interacting protein 1)
- ATP6V0D2 (ATPase H+ transporting V0 subunit d2)
